Organism: Homo sapiens
Source: Enrichr library LINCS L1000 Chem Pert
Set type: genes differentially expressed after treatment with a drug or compound
Resource: https://clue.io/

Up-regulated or higher (136):
- AASS (aminoadipate-semialdehyde synthase)
- ABCA5 (ATP binding cassette subfamily A member 5)
- ABCA6 (ATP binding cassette subfamily A member 6)
- ACOX1 (acyl-CoA oxidase 1)
- ACSBG2 (acyl-CoA synthetase bubblegum family member 2)
- ACSF2 (acyl-CoA synthetase family member 2)
- ADA (adenosine deaminase)
- ADAMTS7 (ADAM metallopeptidase with thrombospondin type 1 motif 7)
- ADCYAP1 (adenylate cyclase activating polypeptide 1)
- AMDHD2 (amidohydrolase domain containing 2)
- ANKRD10 (ankyrin repeat domain 10)
- ANXA4 (annexin A4)
- ARFIP2 (ARF interacting protein 2)
- ARHGEF2 (Rho/Rac guanine nucleotide exchange factor 2)
- ARID5B (AT-rich interaction domain 5B)
- ATAD3A (ATPase family AAA domain containing 3A)
- ATPAF2 (ATP synthase mitochondrial F1 complex assembly factor 2)
- B4GALT6 (beta-1,4-galactosyltransferase 6)
- B9D2 (B9 domain containing 2)
- BABAM2 (BRISC and BRCA1 A complex member 2)
- BAG4 (BAG cochaperone 4)
- BAP1 (BRCA1 associated deubiquitinase 1)
- BCL7C (BAF chromatin remodeling complex subunit BCL7C)
- BGN (biglycan)
- BTD (biotinidase)
- BTN2A2 (butyrophilin subfamily 2 member A2)
- C11orf71 (chromosome 11 open reading frame 71)
- CA14 (carbonic anhydrase 14)
- CA5BP1 (carbonic anhydrase 5B pseudogene 1)
- CALU (calumenin)
- CAPN10 (calpain 10)
- CCDC22 (CCC complex scaffolding subunit CCDC22)
- CCDC59 (coiled-coil domain containing 59)
- CCDC6 (coiled-coil domain containing 6)
- CCL18 (C-C motif chemokine ligand 18)
- CCL25 (C-C motif chemokine ligand 25)
- CCND2 (cyclin D2)
- CDADC1 (cytidine and dCMP deaminase domain containing 1)
- CDK13 (cyclin dependent kinase 13)
- CENPF (centromere protein F)
- CEP104 (centrosomal protein 104)
- CFH (complement factor H)
- CGGBP1 (CGG triplet repeat binding protein 1)
- CGREF1 (cell growth regulator with EF-hand domain 1)
- CHD8 (chromodomain helicase DNA binding protein 8)
- CHST3 (carbohydrate sulfotransferase 3)
- CILP (cartilage intermediate layer protein)
- CMC2 (C-X9-C motif containing 2)
- COBL (cordon-bleu WH2 repeat protein)
- CPS1 (carbamoyl-phosphate synthase 1)
- CRHR2 (corticotropin releasing hormone receptor 2)
- CSNK2A1 (casein kinase 2 alpha 1)
- CSTF2T (cleavage stimulation factor subunit 2 tau variant)
- CTBP1 (C-terminal binding protein 1)
- CYP4B1 (cytochrome P450 family 4 subfamily B member 1)
- DAG1 (dystroglycan 1)
- DDX28 (DEAD-box helicase 28)
- DDX54 (DEAD-box helicase 54)
- DENR (density regulated re-initiation and release factor)
- DGKZ (diacylglycerol kinase zeta)
- DHX38 (DEAH-box helicase 38)
- DKK3 (dickkopf Wnt signaling pathway inhibitor 3)
- DPM2 (dolichyl-phosphate mannosyltransferase subunit 2, regulatory)
- DYRK3 (dual specificity tyrosine phosphorylation regulated kinase 3)
- DYSF (dysferlin)
- ECH1 (enoyl-CoA hydratase 1)
- EDEM3 (ER degradation enhancing alpha-mannosidase like protein 3)
- EGF (epidermal growth factor)
- EI24 (EI24 autophagy associated transmembrane protein)
- ELF5 (E74 like ETS transcription factor 5)
- ERAP1 (endoplasmic reticulum aminopeptidase 1)
- ESYT1 (extended synaptotagmin 1)
- ETAA1 (ETAA1 activator of ATR kinase)
- FAM149B1 (family with sequence similarity 149 member B1)
- FAM174C (family with sequence similarity 174 member C)
- FGF6 (fibroblast growth factor 6)
- FOSL1 (FOS like 1, AP-1 transcription factor subunit)
- FPGS (folylpolyglutamate synthase)
- FRAT1 (FRAT regulator of Wnt signaling pathway 1)
- FRY (FRY microtubule binding protein)
- GAR1 (GAR1 ribonucleoprotein)
- GIN1 (gypsy retrotransposon integrase 1)
- GJA9 (gap junction protein alpha 9)
- GLRA3 (glycine receptor alpha 3)
- GMEB2 (glucocorticoid modulatory element binding protein 2)
- GPC1 (glypican 1)
- GPR107 (G protein-coupled receptor 107)
- GUCA1B (guanylate cyclase activator 1B)
- GUCY1B1 (guanylate cyclase 1 soluble subunit beta 1)
- HCFC2 (host cell factor C2)
- HEG1 (heart development protein with EGF like domains 1)
- HFE (homeostatic iron regulator)
- HGD (homogentisate 1,2-dioxygenase)
- HNF4G (hepatocyte nuclear factor 4 gamma)
- HTATSF1 (HIV-1 Tat specific factor 1)
- IFT74 (intraflagellar transport 74)
- JPT2 (Jupiter microtubule associated homolog 2)
- JUN (Jun proto-oncogene, AP-1 transcription factor subunit)
- KAT8 (lysine acetyltransferase 8)
- KCNK5 (potassium two pore domain channel subfamily K member 5)
- KIF5C (kinesin family member 5C)
- KLHL21 (kelch like family member 21)
- MFF (mitochondrial fission factor)
- MPC2 (mitochondrial pyruvate carrier 2)
- NOX4 (NADPH oxidase 4)
- NR1H2 (nuclear receptor subfamily 1 group H member 2)
- ODR4 (odr-4 GPCR localization factor homolog)
- OPCML (opioid binding protein/cell adhesion molecule like)
- OXSR1 (oxidative stress responsive kinase 1)
- P4HA2 (prolyl 4-hydroxylase subunit alpha 2)
- PANK3 (pantothenate kinase 3)
- PHKB (phosphorylase kinase regulatory subunit beta)
- PKDREJ (polycystin family receptor for egg jelly)
- PLK1 (polo like kinase 1)
- POLR1C (RNA polymerase I and III subunit C)
- PPFIBP2 (PPFIB scaffold protein 2)
- PRCP (prolylcarboxypeptidase)
- PRKCI (protein kinase C iota)
- PTPN1 (protein tyrosine phosphatase non-receptor type 1)
- PUDP (pseudouridine 5'-phosphatase)
- PWP1 (PWP1 homolog, endonuclein)
- RAB3GAP2 (RAB3 GTPase activating non-catalytic protein subunit 2)
- RAD50 (RAD50 double strand break repair protein)
- REG1CP (regenerating family member 1 gamma, pseudogene)
- RNF167 (ring finger protein 167)
- SACM1L (SAC1 like phosphatidylinositide phosphatase)
- SSBP2 (single stranded DNA binding protein 2)
- ST8SIA3 (ST8 alpha-N-acetyl-neuraminide alpha-2,8-sialyltransferase 3)
- SYK (spleen associated tyrosine kinase)
- TAF1A (TATA-box binding protein associated factor, RNA polymerase I subunit A)
- TBXA2R (thromboxane A2 receptor)
- TCERG1 (transcription elongation regulator 1)
- TLCD3A (TLC domain containing 3A)
- UTP14A (UTP14A small subunit processome component)
- VWA7 (von Willebrand factor A domain containing 7)
- XPO7 (exportin 7)

Down-regulated or lower (155):
MRPL19, IGF2R, PTK2, LPGAT1, MAPKAPK5-AS1, GDI2, ABHD5, ADAMTS2, AGER, FAM174B, IGHM, RPL39L, MAN2B1, GFPT1, CPD, CPOX, CACFD1, CRTC3, BBLN, GTF2IRD1, CABP5, CNTNAP1, DOCK6, EPS8L2, DKC1,
ICAM3, CALR, SMNDC1, KANSL1L, THAP11, ERG, CACYBP, IFNA2, C2orf68, C11orf58, EFCAB14, VPS72, ALDOB, DSP, NR4A3, HESX1, PPP1R16B, FHL1, FKBP1A, BRD3OS, CLDN11, DBP, DNAJB5, ATRX, GRM4,
DDX47, IFT122, ABCA2, DTL, CASK, EPAS1, MELK, EBP, CD6, EHD2, FZD9, GALNT10, CDV3, CWH43, FAM222B, CARTPT, HSPH1, IL6, ACTR5, CYP1A1, CRK, PCM1, GNG11, PLCB3, CENPC,
GTF3A, BMP1, CCDC92, CRY2, CDC42EP4, ASB8, CFAP410, EML3, THAP9, DYNC2LI1, INAVA, FANCE, FLAD1, CALY, SRC, PPP1R15A, EIF2B3, H2BC8, HFE, NRAS, CRISP3, APRT, ANKRD12, CES2, DLGAP1,
CASKIN2, BSCL2, GRID2, ARL1, GABRP, BDH1, COL19A1, AOAH, USP14, HMGN5, RFX5, ALDH3B1, CACNA1I, CHD3, ASGR1, GMNN, COL4A3, AP3S2, VCAN, ZNF148, CLTCL1, CLTA, TIMCC, CDC16, ELK4,
ACAA1, ANKRD46, FXYD7, FRMPD4, CR2, DVL1, MTCL1, CEP57, DNM2, ALPG, ATP5F1C, DNAJB1, APOA1, FH, COPS2, HBS1L, RBM15B, RRP8, FAM135A, HTRA1, MACF1, HSP90B1, DST, OSER1, CRYBB1,
HTR5A, AKR1C1, TENT4A, ELP5, ZNF669

Gene set: CPC007 HT29 24H-emetine hydrochloride-10.0
